Gene list: CRCGN017_MCF10A.WT.HP_24H:I09
Species: Homo sapiens
Database: Harmonizome dataset Carcinogenome Chemical Perturbation Carcinogenicity Signatures
Description: roxarsone 11.03 um perturbation at 24 h in MCF10A.WT.HP (Carcinogenome)
Set type: small molecule perturbation
Association: gene-small molecule perturbation associations by differential expression of gene following small molecule perturbation
Measurement: gene expression by L1000 assay

Increased expression (34):
- PTGS2 (prostaglandin-endoperoxide synthase 2)
- IDE (insulin degrading enzyme)
- NFATC4 (nuclear factor of activated T cells 4)
- RTN2 (reticulon 2)
- PXMP4 (peroxisomal membrane protein 4)
- ACAA1 (acetyl-CoA acyltransferase 1)
- RB1 (RB transcriptional corepressor 1)
- ACTL6A (actin like 6A)
- PPP2R2D (protein phosphatase 2 regulatory subunit Bdelta)
- WIF1 (Wnt inhibitory factor 1)
- PIGN (phosphatidylinositol glycan anchor biosynthesis class N)
- PPP1R3C (protein phosphatase 1 regulatory subunit 3C)
- CNNM3 (cyclin and CBS domain divalent metal cation transport mediator 3)
- STRN4 (striatin 4)
- CCL2 (C-C motif chemokine ligand 2)
- DCTN1 (dynactin subunit 1)
- PHF10 (PHD finger protein 10)
- SATB1 (SATB homeobox 1)
- RNF123 (ring finger protein 123)
- P4HA1 (prolyl 4-hydroxylase subunit alpha 1)
- TBC1D10B (TBC1 domain family member 10B)
- UBA1 (ubiquitin like modifier activating enzyme 1)
- SLC25A1 (solute carrier family 25 member 1)
- MICU1 (mitochondrial calcium uptake 1)
- SAE1 (SUMO1 activating enzyme subunit 1)
- ZFYVE16 (zinc finger FYVE-type containing 16)
- POLR2M (RNA polymerase II subunit M)
- DGCR6L (DiGeorge syndrome critical region gene 6 like)
- AUP1 (AUP1 lipid droplet regulating VLDL assembly factor)
- CTBP2 (C-terminal binding protein 2)
- RBL2 (RB transcriptional corepressor like 2)
- SEMA3A (semaphorin 3A)
- PPIP5K1 (diphosphoinositol pentakisphosphate kinase 1)
- NYNRIN (NYN domain and retroviral integrase containing)

Decreased expression (84):
LAP3, KRT14, TIMM9, HSPA8, LDHD, TUBB6, PPP2R5E, TLCD3A, RTRAF, TKT, PUS3, RBM34, METTL18, FABP5, RPL36AL, MED28, ADPRM, IFIT3, DUS4L, PSMG2, RPL26L1, SAMHD1, PRELID3A, AP5M1, BCAP29,
WASHC4, EIF3H, OAS2, CORO1C, NAMPT, ARID4A, HLA-DMB, CMPK1, CNIH1, SLC7A5, PSMA3, LTA4H, LY6E, SDHD, ZNHIT3, IFI44L, EBF2, TOMM20, NAPG, RNF4, ACTR10, RPS5, CD81, LOC127933115, HERC5,
DSE, MYH10, ANKRD11, CAPZA2, PPA1, CCNG1, NTM, RARS1, STAT5A, UTP3, EIF2B2, AKAP12, PEX12, THG1L, QDPR, CRISPLD2, CAMLG, LSM8, PLEKHA4, PMP2, MRPS33, MMADHC, MYL5, NCAM2, RSAD2,
VTI1B, ZDHHC7, C1R, STX18, LARP7, PINLYP, EIF3E, CYBA, RINT1
